GSE233679 14 V 3 NICOTINAMIDE HUMAN
Homo sapiens, Enrichr library RummaGEO DrugPerturbations 2025

Study: GSE233679
Set type: genes differentially expressed after treatment with a drug or compound
Resource: https://rummageo.com/

Up-regulated or higher (661):
RAPH1, CANX, PEX3, SLC46A3, PDE4DIP, ZNG1A, OSTM1, MEDAG, TRAPPC10, TNFAIP6, DNAJC6, PRICKLE1, STC2, ARHGAP10, TMTC1, HERPUD1, NLGN4X, SULT1B1, ACSL1, VCAN, CLIC4, CLDN1, RBM3, RPL22L1, CFH,
MEF2A, MAP3K7CL, ZYX, ZNF185, COL4A1, LPCAT2, ADAMTS15, MAP4K3, HYOU1, LDHA, TPM1, AFAP1, UNC13D, VEZT, FOXO3, ASPHD1, LRP5, PAWR, SLC7A6, UAP1, CLSTN2, LNPEP, SHC3, ADGRE5, KRT18,
SEC61A1, PTGS1, PGM2, CPA4, HEG1, GDF6, ADAM10, ZBTB38, IQGAP1, PPP1R14A, UNC13B, IL1A, COL3A1, MPZL1, PAPSS2, DAPK1, NPPB, CMKLR2, PLEKHG3, RAB3GAP1, UNC5B, ZBTB16, POFUT1, CCN2, CAP1,
TAGLN, SLC2A1, SELENOT, MEGF6, PNMA2, LGR4, GLIS2, PABPC4, TNIK, SUMF1, MRC2, RBMS3, ITGB5, TGFB2, ARHGEF26, COBLL1, CDK17, PGRMC2, RORA, SLC12A2, NFIA, B4GALT1, MYADM, SOWAHC, DDIT4,
GLIPR1, NRCAM, SLC7A1, VEPH1, STOML1, TSPAN14, MPEG1, ZNF175, SRGN, KLHL4, ASAP1, IARS1, RABGGTB, CYP4V2, ITPK1, MMP2, DSE, COX7A2L, WNK4, CELSR1, ARF4, TNS1, GSTM1, PYCR1, DCBLD1,
MAML2, NIPA1, RBMS1, MAPKAP1, EBF3, STK38L, SLC26A2, SERPINE1, ENAH, ST6GAL2, BPNT1, LOC102724428, PTX3, NPTX2, ANGPTL4, PPP1R13L, PLOD2, IRS2, C1D, GLMN, FILIP1L, PTGIS, TMEM164, CCDC171, ARHGEF3,
MLLT11, CD274, SYT14, SMIM29, ARHGEF10, EML4, UBE3C, EDIL3, FHL2, YES1, EFEMP1, FSTL1, NHSL1, PLPP4, AK4, TPBG, RHPN2, ALDH1L2, HIVEP1, COPG2, STXBP6, PDLIM7, IL4R, NOTCH2, GABBR2,
ASCC3, SYNPO, ITGA11, CTSZ, SLC3A2, RAB30, SLC24A3, FMNL3, CSGALNACT2, CYBRD1, EPHB6, COL4A5, CDK12, SULF1, NKAIN2, MARCHF4, ACO1, ADAM12, FUCA1, COMT, FAM3C, TSPYL1, CHORDC1, CDH2, PICALM,
TAGLN2, SPARC, ATP13A2, NIPAL1, FAM120A, HIF1AN, CECR2, C3AR1, FGF13, ADRA1B, SLC1A5, SPOCK1, FURIN, ANKRD1, PLXND1, VOPP1, PMEPA1, TTC19, FBLN2, EEF1A1, NFE2L2, FSTL3, GPR158, SRPRB, FUT8,
ZFHX4, MAN2A1, SIPA1L1, PLXDC2, LYPD1, PCK2, NPTXR, LARGE1, DMD, GAREM1, ATP5F1E, TBX20, C1orf198, SPTAN1, CDH6, EFNA5, GLRX, CDK14, RHOBTB3, FBN2, ASAP2, COL8A2, LFNG, STXBP2, SPECC1,
TIAM1, ABCB6, PSAT1, LMCD1, FNDC3B, ATP2C1, RARA, APBB2, FLNA, DRP2, TULP4, CEMIP2, RELT, DHRS3, EPDR1, IKZF2, TTC7A, P4HA1, PLXNB2, SCN3A, CALD1, GLIPR2, ITSN1, PTGS2, TM6SF1,
TANC2, CCNYL1, CCDC85A, DOK4, NF2, MFAP5, TTYH2, PLK3, KSR1, GATA6, LRP12, GBP1, DAAM1, RPS19BP1, ERCC6, FGD6, BASP1, OXTR, HOXD9, RUNX1, PCDHGB4, SLC7A2, SH2D4A, SLIT2, TFPI2,
SLC19A2, PLEK2, SIRPA, TYRO3, C1GALT1C1, ST3GAL5, KCTD16, NEBL, UBL4A, RFTN1, HSPB7, PEG10, DSC3, LTBP3, COL4A2, IGFBP3, TES, TIPARP, AP1S3, MORF4L2, HHIPL1, USB1, PLEC, DDAH1, TGM2,
EPRS1, TMSB4X, ACTN1, ANTXR1, ANKRD50, TRPM4, MAP1B, MFAP4, SEL1L3, EMB, PRAG1, ALDH1A2, NUAK1, FOXN3, EZR, CLN8, NRXN3, GALC, ABCA8, FAT1, RPS13, IGF1R, DPP4, ARSK, ACTA2,
ADAM19, CDH11, TBC1D32, TIPE3, ADARB1, CRIM1, MTMR6, MFAP2, COXFA4, PLAT, ANXA6, CTSD, PSD4, XPOT, BEX2, ARNT2, AOPEP, CDC42SE1, FKBP5, LOX, PTTG1IP, FAM177A1, FN1, PXMP2, RPS6KA2,
LITAF, FOXS1, RPSA2, HSPA5, NFIB, POSTN, CERCAM, POTEF, RRAS, PLAAT3, TEX2, ADGRL4, ADAMTS6, RPL9, SUGCT, AJUBA, PPP3CA, KBTBD11, ADCY7, PIEZO2, PSMB1, COL5A1, MXRA7, MYRF, CENPN,
NOP53, PKP2, COL5A2, UNKL, PAPPA, COLGALT1, PLA2G4A, KIF21A, YWHAZ, SMAD7, TNFRSF10D, COL8A1, KCNK6, EBF2, IGFBP7, TAX1BP3, MEST, GUCY1A2, CALU, ATP2A3, CXADR, ABHD14B, TMTC4, MCC, CPPED1,
AGFG1, PDGFC, SKIC3, CARD11, SMAD2, ITGB1, DIP2B, ITGB8, ULK4, SNX5, MCFD2, MYH4, NEK7, CNTNAP3B, PARVA, RNF150, TBC1D3E, MTHFD2, NSG1, DPYSL3, LANCL2, PER1, MYH13, GOLIM4, UGT2A1,
MAOA, UBXN2B, KIF26B, GARS1, SLC25A3, ABI3BP, PCDH9, SUN2, RASSF7, ANXA7, ANK3, EVI5, VANGL1, SLC22A5, GPRC5A, MYL12A, ADORA2B, MYH10, PPHLN1, KRT8, GPRC5B, DNASE1L1, SH3PXD2A, NAV1, LIPH,
SRFBP1, DLG1, MATN2, ASPN, MYH8, HENMT1, ADAMTS12, APCDD1L, YIPF5, GPAT2, PLSCR4, DOCK5, SULT1E1, SNAP23, MDFI, LIMA1, FCF1, TBX18, HHIP, ZNF703, RGS4, PDE12, TNFRSF10B, UBASH3B, ERI1,
PLK2, SLC16A3, GATA4, ELOVL5, CHST3, LRP6, EDN1, LRP10, TSC22D3, GADD45B, PTGFRN, SPTBN1, MAP1LC3B, NXF3, SOX17, RPL7, CCDC80, TUFT1, MN1, SEPTIN6, COMTD1, GALNT2, ZNF106, GNPTAB, FBLN5,
SEC22B, FRMD6, SLC7A5, DIO2, KCNT2, ARHGAP29, KIT, P4HA3, AGPAT2, SEMA3D, PALLD, WWC2, CDH8, FOXG1, ANXA5, BICC1, SIM2, ALDH1A3, CABLES1, TRIM44, ADCY8, VSTM2L, NACC2, DSG2, TRAM2,
ITGAV, ERLIN1, HSP90B1, SEMA3C, ITGA4, RECK, ATXN1, SLC38A1, TMEM50A, ITIH3, SIRAL2, TGFBI, SLIT3, ASB1, NOTCH2NLB, NYNRIN, CSRP1, OPHN1, BHLHE40, PURA, SPHK1, ATP13A3, SORT1, SNAI1, PIP4K2C,
IGF2, PHLDB2, PTPRU, CNTN1, SVEP1, CACNG6, FBN1, MSRB3, CRYZ, PHF10, TGOLN2, BATF, FBXL13, CD200, PXDC1, PACS1, HPS5, SGK1, MYL12B, ENC1, PCGF5, CCNA1, FBLIM1, WDR1, ZNF334,
ADAM9, SLC39A14, CACNG8, SH3D19, CNN1, DIAPH3, CMTM4, NEGR1, SERPINE2, NCEH1, ERAP2, PDLIM5, TRIO, PLAGL1, WBP1L, MAPRE3, SRPX2, RPL35A, GALNT10, ERLIN2, BNC1, AMIGO2, LMO7, PHTF2, LAMC2,
ARHGAP23, GJA1, FLNB, MICAL2, PDLIM3, SNX24, PDE10A, KRT7, TLR4, PCDH10, GAS6, PNKD, SLC25A21, MYH1, IDS, FAT4, ATP6V1D, RMND5A, ALCAM, HSPB8, PYROXD1, BGN, KIRREL1, LAMA2, CAPRIN2,
FYB1, MYL9, NEDD9, CDC42EP2, MGARP, PVR, ENTPD7, MTCL1, SEC14L2, FERMT2, FNBP1

Down-regulated or lower (780):
A2M, ABCA3, ABCC1, ABCC4, ABCC9, ABI3, ABLIM3, ACAN, ACD, ACE, ACKR3, ACTG2, ACVRL1, ADAMTS2, ADAMTS4, ADAMTS9, ADAMTSL1, ADAR, ADGRF5, ADGRG1, AFAP1L1, AFF3, AGAP3, AHRR, AIF1L,
AK5, ALDH1A1, ALPK3, ANGPT2, ANGPTL2, ANKRD13A, ANKRD33, ANKRD33B, AP3M2, APBA1, APBA2, APOL1, APOL3, APOL6, APP, APPL2, AREG, ARFGEF3, ARHGAP17, ARHGAP31, ARHGAP4, ARHGEF15, ARHGEF17, ARHGEF7, ARRB1,
ASRGL1, ATP2B1, ATP2B4, ATP9A, ATXN7L3, AUTS2, B2M, BACE2, BAHCC1, BCAM, BCL6B, BEND4, BID, BMF, BMX, BTG1, C11orf68, C12orf75, C14orf132, C1orf115, C1QTNF5, C1R, CA4, CA8, CALCRL,
CAMKK2, CARD16, CARD8, CASP10, CASP4, CAV1, CAVIN2, CAVIN3, CCDC102B, CCDC3, CCDC71L, CCDC85B, CCL14, CCM2L, CCND2, CCP110, CD248, CD34, CD40, CD44, CD47, CD82, CD9, CD93, CDCA5,
CDCP1, CDH13, CDH5, CDIN1, CDK11A, CDK2AP1, CDR2L, CEACAM21, CETN2, CGNL1, CHN1, CHST1, CHST15, CHST2, CITED2, CKAP2, CKB, CLDN11, CLDN5, CLEC14A, CLEC1B, CLIP2, CLMP, CLU, CNIH2,
CNKSR3, CNOT12, CNTLN, COL12A1, COL18A1, COL27A1, COL5A3, COL6A1, COL6A2, COL7A1, CPNE1, CPT1C, CPXM1, CRACD, CRMP1, CRTAC1, CRYBG1, CSF2RB, CSPG4, CTNNAL1, CTSB, CTSS, CTU2, CYB561, CYP27A1,
CYTL1, CYYR1, DAB2IP, DBNDD2, DCHS1, DDO, DDR2, DDX60, DENND11, DENND3, DEPP1, DGLUCY, DHCR24, DHDDS, DIP2C, DIPK1B, DIPK2B, DIRAS3, DKK3, DLL4, DMPK, DNAAF3, DNPEP, DOCK9, DPF3,
DRD1, DTX3L, DUSP4, DUSP5, DYSF, EBPL, EDNRA, EEF1E1, EFHC2, EFHD2, EFNA1, EFS, EGFL7, EGFR, EHD3, ELAPOR2, ELFN2, ELMO1, ELOVL6, EML1, EMP1, EMP2, ENPP1, EPHA4, EPHB4,
EPSTI1, ERAP1, ERC1, ERG, ESAM, ESM1, ETV1, EVA1A, EYA4, FABP5, FADS2, FAM107A, FAM107B, FAM124B, FAM13A, FAM20C, FDFT1, FGD5, FGF5, FGFR1, FLG, FLT1, FLT4, FMN1, FMN2,
FMNL3, FOSL1, FOXD1, FOXF1, FOXF2, FOXK1, FOXL1, FOXP1, FOXRED2, FRMD4B, FRY, FST, FYN, FZD1, GALNT18, GALNT6, GBP4, GFPT2, GIMAP1, GIMAP1-GIMAP5, GIMAP2, GIMAP4, GIMAP6, GIMAP7, GIMAP8,
GIPC2, GJD3, GLI3, GLUL, GMFG, GMNN, GNA14, GNAI2, GNG2, GPC1, GPIHBP1, GPKOW, GPM6B, GPR37, GPSM1, GSDMD, GTPBP1, H1-0, H1-10, H2AC25, H6PD, HAS2, HCFC1R1, HCLS1, HDAC5,
HECW2, HELZ2, HERC6, HEY1, HID1, HIF1A, HIP1, HIVEP3, HLA-A, HLA-C, HLA-E, HMGCS1, HMOX1, HOPX, HOXA10, HOXA5, HOXA6, HOXA9, HOXB3, HOXB4, HOXB5, HOXB6, HPCAL1, HPSE, HS3ST3A1,
HSPG2, HTRA1, HTRA3, HYAL2, ICAM2, ID1, IFI16, IFI27, IFI44, IFIH1, IFIT3, IFT57, IFT74, IGFBP2, IGFBP4, IGFBP5, IGFBP6, IL15RA, IL1RAPL1, IL32, IL3RA, IL7R, ILRUN, INHBA, INKA2,
INPP1, INPP5D, IRF1, IRF7, ITGA10, ITGA5, ITGA6, ITPR3, ITPRID2, JAG2, JAK1, JAKMIP2, JCAD, KALRN, KAZN, KCNH8, KCNJ2, KCNMA1, KCNU1, KCTD15, KDM2B, KDM3B, KDR, KIAA0040, KIF21B,
KITLG, KLHL6, KSR2, LAMA4, LAMB3, LAMC1, LAP3, LAPTM5, LAYN, LCP2, LDB2, LEPROT, LGALS3, LGALS3BP, LGALS9, LIAT1, LLGL1, LMBR1, LMNB1, LMNB2, LMO2, LOXL2, LPAR1, LPIN2, LRFN5,
LRRC17, LRRC32, LRRC37A3, LRRC8C, LTBP1, LTBP4, LXN, LY6E, LYL1, LYST, LZTS1, LZTS2, MALL, MAMDC2, MAP3K5, MAP4K4, MARCKSL1, MAST4, MBOAT7, MCAM, MCTP1, MDK, MEIS1, MEIS2, METAP1,
METTL9, MEX3A, MFGE8, MFNG, MITD1, MMRN1, MMRN2, MOV10, MPZL2, MSANTD3, MTSS1, MTSS2, MTUS1, MUSK, MXRA8, MYD88, MYLK, MYO10, MYO18A, MYOF, MYRIP, N4BP3, NAB2, NACAD, NAGS,
NAMPT, NANOS3, NAPRT, NAV3, NBEAL2, NDN, NDRG4, NECTIN1, NEO1, NETO2, NEURL1B, NEURL4, NFATC2, NFIL3, NFKBIA, NHERF2, NHSL2, NID2, NKX6-1, NLGN2, NLRC5, NME7, NMRAL1, NOSTRIN, NOTCH1,
NOTCH2NLR, NOTCH3, NOTCH4, NOVA2, NPR1, NPRL3, NR1D1, NR5A2, NRARP, NRG1, NRK, NRN1, NSDHL, NSMCE4A, NT5E, NTNG2, NTSR1, NUAK2, NUCB1, NUDT10, NXN, OAF, OAS3, ORAI2, OSR1,
PALD1, PALMD, PAMR1, PAQR5, PARP14, PARP9, PATZ1, PAX9, PCDH1, PCDH12, PCDH18, PCDH7, PCDHGC3, PCOLCE, PDE4B, PDGFRB, PDPR, PDZD2, PECAM1, PEX6, PFKFB4, PGAP4, PGF, PHC2, PIK3C2B,
PIK3CG, PIM3, PIR, PITPNC1, PKIG, PLA2G4C, PLAU, PLAUR, PLCB1, PLCG2, PLEKHG1, PLEKHG4, PLEKHG4B, PLIN2, PLPP3, PLPPR1, POLRMT, POU2F2, PPARG, PPM1F, PPP1R16B, PPP2R3A, PPY, PRDM1, PREX1,
PREX2, PRKAR2B, PRKCH, PRKCSH, PRKG1, PRR29, PRSS12, PRXL2A, PSG4, PSMB9, PSME2, PTGER2, PTN, PTPRE, PTPRN2, PXDN, PXMP2, PYGB, PZP, QPRT, RAB13, RAB38, RAB3B, RAI14, RALB,
RALGAPA2, RALGDS, RAPGEF1, RAPGEF3, RAPGEF4, RAPGEF5, RASGRF2, RASGRP3, RASIP1, RASL12, RASSF2, RAVER2, RBFOX2, RCAN1, RCN1, RCOR2, REC8, RELN, RFLNB, RFTN2, RGL2, RGMB, RGS3, RGS5, RHOB,
RHOJ, RIN3, RNASE1, RNF114, RNF144B, RNF182, RNF213, RNF7, ROBO1, ROBO2, ROBO4, RORA, RPS6KA6, S100A13, S100A3, S100A6, S1PR1, SAMD4A, SAMD5, SAMHD1, SASH1, SATB1, SBNO2, SCARA3, SCARF1,
SCHIP1, SCN1B, SCN5A, SCN8A, SCRN1, SCUBE3, SDC1, SDC2, SEC14L3, SELE, SELENON, SEMA3A, SEMA3F, SEMA5A, SEMA6B, SERPINB6, SETBP1, SFRP1, SGCZ, SGSH, SH2B3, SH2D3C, SH3BP2, SH3BP5, SH3RF3,
SH3TC1, SHANK3, SHE, SHISA3, SHROOM2, SHROOM3, SHROOM4, SIPA1L2, SIX1, SKAP2, SLC12A6, SLC12A7, SLC18B1, SLC22A17, SLC25A28, SLC6A15, SLFN5, SLITRK2, SMAD1, SMAD3, SMARCE1, SMOC1, SNAI2, SNAP25, SNN,
SNRK, SNRPA1, SOAT2, SOCS2, SOCS3, SOD3, SORBS2, SORD, SOX11, SOX18, SOX7, SOX9, SPATA13, SPATC1L, SPATS2L, SPINK5, SPOCD1, SPRY2, SPRY4, SPTBN5, SQLE, ST6GALNAC3, STAB1, STARD8, STAT5A,
STC1, STEAP1B, STING1, STK32B, STMN1, STMN3, SULF2, SULT1C4, SV2A, SVIL, SYNE3, SYNGAP1, SYNJ2, SYTL2, TACC2, TAPBP, TBC1D3L, TBC1D8, TBX2, TBX5, TCEAL9, TCF21, TCIRG1, TCN2, TECPR1,
TFEC, THSD7A, TIE1, TIGD4, TIMP3, TIPE1, TJP2, TLK2, TLL1, TM4SF1, TM4SF18, TMC6, TMCC3, TMEFF2, TMEM132B, TMEM158, TMEM163, TMEM273, TMEM35A, TNFAIP2, TNFAIP3, TNFRSF10C, TNFRSF14, TNFRSF19, TNFRSF1B,
TNFRSF6B, TNFSF10, TNFSF18, TNNC1, TNS3, TOP1, TOX2, TPGS1, TRA2B, TRAF1, TRERF1, TRHDE, TRIM25, TRIOBP, TRNP1, TRPA1, TRPC3, TSC22D1, TSPAN15, TSPAN18, TSPAN4, TTC28, TTC29, TTLL11, TWF2,
UACA, UAP1L1, UBE2E3, UBE2L6, UNC5D, USHBP1, USP18, VAMP5, VASH1, VAT1L, VEGFC, VWCE, VWF, WDR91, WLS, WSCD1, WWC1, XAF1, XYLT1, YWHAQ, ZCCHC2, ZEB2, ZMIZ1, ZMIZ2, ZNF217,
ZNF438, ZNF469, ZNF521, ZNF618, ZNF804A
